# Genes Up-Regulated In Chat-expressing Interneurons Of R6/2 Vs WT PMID32681824

Organism: Mus musculus
Source: Enrichr library HDSigDB Mouse 2021
Set type: gene signatures collected for Huntington's disease research
Resource: https://www.hdinhd.org/

Genes (528):
Abi1, Ablim3, Acadsb, Acbd5, Acot7, Acyp2, Adarb2, Adcy8, Adcy9, Adgrb3, Adgrl3, Aftph, Akap10, Alcam, Alk, Ambra1, Ankhd1, Anks1b, Ano4, Apba1, Apc, Araf, Arhgap10, Arhgap12, Arhgap26,
Arhgap35, Arhgef12, Arid5b, Arl13b, Ash1l, Asxl3, Atad2b, Atcay, Atp1b1, Atp6ap1, Atp6v1b2, Atp6v1h, Atp8a1, Atrn, Atxn2, Atxn3, B3galt1, Bbx, Bcl9, Bicd1, Birc6, Braf, Brd4, Brinp3, Btaf1,
Btbd3, Btbd9, Btrc, C2cd5, Cacna1a, Cacna1c, Cacna2d1, Cacnb2, Cacnb4, Cacng2, Cacng7, Calb1, Camk2d, Camsap2, Cbl, Cblb, Ccdc88a, Cdc73, Cdh12, Cdh18, Cdh6, Cdh9, Cdk8, Cds2, Celf2,
Cep112, Cert1, Cfap54, Chl1, Chrm2, Chuk, Clasp2, Clcn5, Clvs1, Cnnm1, Cnot10, Cnot2, Cntn1, Cntn3, Cntn4, Cntn5, Cntn6, Cntnap2, Cntnap4, Cog3, Cog4, Cog6, Cox7b, Cpe, Cpq,
Cradd, Crebbp, Crim1, Csmd1, Csmd3, Csnk2a1, Csnk2a2, Csrnp3, Cstf3, Cttnbp2, Cul5, Cyrib, Dag1, Dcaf6, Dcc, Dclk1, Dcp1a, Ddi2, Ddx17, Dennd1a, Dennd5b, Depdc5, Dgki, Dip2c, Dlat,
Dlg1, Dlg4, Dlg5, Dlst, Dnajc1, Dner, Dok6, Dpp10, Dtnbp1, Dync1i1, Dyrk1a, Eda, Efna5, Ehbp1, Ehmt1, Eid1, Elavl3, Elf2, Elp4, Epha4, Epha6, Epha7, Eps15l1, Erbb4, Erlec1,
Esco1, Esrrg, Evi5, Exoc6b, Ext1, Faah, Fam135a, Fam13b, Fam193a, Fam20b, Fat3, Fbxl20, Fchsd2, Fer, Fgf13, Fgf14, Fign, Fmnl2, Fnip1, Fras1, Frmd5, Frmpd4, Fus, Gab2, Gabra2,
Gabra4, Gabrb2, Galnt13, Galnt17, Galnt7, Gas2, Gigyf2, Gpatch8, Gpc6, Gpm6a, Gpm6b, Gprasp1, Grb10, Greb1l, Grid1, Grik1, Grik2, Grin3a, Grip1, Grm5, Grm7, Gtf2f2, Gtf2i, Guf1, Gulp1,
Hacd1, Hace1, Hcn1, Hcrtr2, Hdac4, Hdac8, Hdac9, Helz, Hip1r, Hnrnpm, Hook2, Hs3st5, Hs6st3, Hspa8, Igf1r, Il1rapl1, Ilf2, Ipo8, Iqsec2, Irf2, Itfg2, Jak2, Kat2b, Kcnb2, Kcnc2,
Kcnh7, Kcnh8, Kcnip4, Kcnj3, Kcnk10, Kcnq5, Kctd16, Kctd8, Kif13b, Klc1, Klf12, Klhl13, Klhl4, L3mbtl3, Lancl1, Large1, Lcor, Lcorl, Lhfpl3, Limch1, Lin7a, Lingo2, Lix1, Lnpep, Lpp,
Lrfn5, Lrig2, Lrmda, Lrrc4c, Lrrfip1, Lrrtm3, Lrrtm4, Lsamp, Macrod2, Magi2, Manba, Map4k3, Mapk1, Mapk10, Mark2, Mark3, Mast2, Matr3, Mbd5, Mdm4, Med13, Memo1, Mgat4c, Mid1, Mitf,
Mllt3, Mnat1, Mpped2, mt-Atp6, mt-Co2, mt-Nd4, Mtm1, Mtmr9, Mtx2, Myo16, N4bp2l2, Nars2, Nav3, Nbea, Ncam2, Ncor1, Ndst3, Negr1, Nell1, Nf1, Nfkb1, Nkain2, Nktr, Nlgn1, Nol4,
Nova1, Npas2, Nr3c2, Nr6a1, Nrf1, Nrg1, Nrg2, Nrg3, Nrxn1, Ntrk2, Ntrk3, Nxph1, Ogt, Olfm3, Onecut2, Opcml, Osbpl10, Osbpl11, Osbpl9, Oxr1, Pacs2, Pafah1b1, Pak5, Pam, Pard3,
Parp8, Pcca, Pcdh15, Pcdh9, Pclo, Pdlim5, Pds5a, Pdss2, Pepd, Phf14, Phf21a, Phip, Pid1, Pign, Pik3c2a, Pik3ca, Pip4k2a, Pja2, Plcb1, Plekhm2, Pou6f2, Ppard, Ppfia2, Ppm1a, Ppm1e,
Ppm1h, Ppm1l, Ppp1r12b, Ppp1r9a, Ppp2r2b, Ppp4r3a, Ppp4r3b, Ppp6c, Prkd1, Prmt2, Prpf18, Prr16, Psme4, Ptpa, Ptpn4, Ptpn9, Ptprd, Ptpro, Pum2, Rab10, Rab28, Rab3c, Rabep1, Ralgapa1, Ralgapb,
Ralyl, Rapgef2, Rapgef6, Rasa1, Rasgrf1, Rb1, Rbm10, Rbm28, Rbm5, Rcor1, Reps2, Rev3l, Rgs20, Rictor, Rit2, Rora, Rpgrip1l, Rsrc1, Rtn3, Ryr3, Samd12, Sbf2, Scaper, Scn1a, Scn9a,
Sdccag8, Sema6a, Setd2, Sfmbt2, Sgcd, Sgce, Sgk1, Sgtb, Sh3pxd2a, Sh3rf1, Shc3, Sik3, Slc16a7, Slc1a2, Slc24a3, Slc24a5, Slc30a9, Slc35f1, Slc38a1, Slc38a2, Slc41a2, Slc8a1, Slco3a1, Smarca1, Smarca2,
Snca, Snrnp48, Snta1, Son, Sorcs3, Spata2, Specc1, Spock3, Spred2, Sptlc1, Srgap1, Srpk2, Srsf11, Srsf5, Ssh2, Stag1, Stag2, Stat5b, Stk3, Stox2, Strn3, Stxbp4, Syndig1, Syne1, Syt14,
Syt4, Tacc1, Taf15, Tanc2, Taok3, Tbc1d4, Tbck, Tcf4, Tenm1, Tenm2, Tenm3, Terf2, Thoc2l, Thsd7a, Thsd7b, Tia1, Timm9, Tle4, Tmcc1, Tmem108, Tmem200a, Tmem243, Tmtc2, Tmx3, Tnik,
Tomm40, Top2b, Tra2a, Tra2b, Traf6, Trappc9, Trim2, Trip12, Trip4, Trpc4, Trpm3, Trps1, Ttr, U2surp, Ube2e1, Ube3a, Ubr1, Ugp2, Unc13b, Unc13c, Unc5c, Unc79, Usf3, Usp29, Usp48,
Ust, Utrn, Vcl, Vps13b, Vps13d, Vps29, Vti1a, Vwc2l, Wdr12, Wdr17, Wdr45b, Wdr7, Wdr89, Wnk1, Wwox, Wwp1, Ywhae, Zc3h7b, Zeb1, Zfand6, Zfhx2, Zfhx4, Zfp1, Zfp957, Zfpm2,
Zfr, Zmym4, Zwint

Study: PMID:32681824
